Set: CRCGN016_MCF10A.WT.HP_24H:G18
Species: Homo sapiens
Database: Harmonizome dataset Carcinogenome Chemical Perturbation Carcinogenicity Signatures
Description: sirolimus 1.11 um perturbation at 24 h in MCF10A.WT.HP (Carcinogenome)
Set type: small molecule perturbation
Association: gene-small molecule perturbation associations by differential expression of gene following small molecule perturbation
Measurement: gene expression by L1000 assay

Increased expression (58):
CASP2, MAMLD1, MTA2, HMGA2, ADO, BID, COMP, IGF2BP2, FHL2, MYC, SCCPDH, NT5E, IGHMBP2, ITGB5, STT3A, TGFBR2, EIF5AL1, PDIA5, TSPAN4, MICALL1, TMEM50A, SSR3, THRAP3, CSF2, P4HA2,
STAT2, CLDN1, HNRNPL, CTNNB1, DENND4B, CCNA1, ZNF783, STRN3, ATP2A1, SERPINA7, TNIP1, TM9SF1, GMEB1, TP53, FAM3C, PYGL, TPM1, FNDC3B, CDCA4, POLD4, HSD17B2, EGFR, XDH, CHRND, DUSP13A,
DKK1, MAP4K4, STX1A, AMHR2, ADSL, SGSH, ACAA1, LMF2

Decreased expression (63):
HMG20B, CLPX, ALDOC, ADI1, CD58, SLC35A1, GDF15, SLC35F2, TRAPPC3, DDIT4, PRR15L, KRT14, ITGAE, AGL, HSPB1, RPIA, ARID4B, CDPF1, PIK3C2B, S100A4, INSIG1, PCCB, STAP2, CAMKMT, RNASE7,
FBXO3, CGRRF1, PSMC6, TBCE, BBS4, MRPL34, SESN1, RETREG3, TIMM44, NFKBIA, MLLT11, LBR, DNAJC24, SMAP1, ABHD4, BABAM1, TOB1, DNAJB1, PDSS2, RBM34, ECSIT, SLC2A3, MRPS15, PPFIA3, NAP1L2,
CCDC59, BPGM, SLC4A1AP, TUBD1, MNAT1, POU2AF1, NLRP2B, B4GAT1, NDUFB7, BLTP3B, NELL1, H1-2, SLC2A14
